Screen: Cell-essential genes and growth restrictive genes in SUM149PT
Species: Homo sapiens
Database: BioGRID ORCS
Description: Genes with a negative score are depleted upon KO and represent genes essential for proliferation in a BBDI-resistant breast cancer cell line.|Genes with a positive score are enriched upon KO and represent genes that are normally growth restrictive in a BBDI-resistant breast cancer cell line.
Cells: SUM149PT (Breast Cancer Cell Line)
Setup: Timecourse, 5 Passages
Phenotype: cell proliferation
Library: Liu Human CRISPR Knockout Library (CRISPRn H1 H2, H1/H2) (CRISPRn, knockout, Cas9)
Format: Pool, positive and negative selection
Genes scored: 18460
Analysis: MaGeCK
Hit criterion: Score.1 (Log10 (p-value)) <= -3.0 OR Score.1 (Log10 (p-value)) >= 3.0
Study: Shu S (2020), PMID 32416067

Hits (444):
ACTL8 CENPB CEP76 LPAR2 PIBF1 HSPBP1 HYI KIAA0753 SDHAF3 MARK4 SNPH CLN8 CUTA CEP20 ASB11 DRG2 PKD1L1 MACROD2 ZNF433 PKN2 SLC30A6 PROX2 NCKAP5 SLC22A3 TMC3
ABCD2 FBL RPS4X NBPF1 PRPF6 SNF8 EIF4E2 NPIPA3 DLGAP5 CHORDC1 RPL17 NUP43 POLR3B RGPD8 UBA1 DDX59 UPF1 KANSL1 THG1L TP53RK SARS1 LSG1 ACTR8 POLRMT SUPV3L1
RPL7A U2AF1 ORC3 LSM3 CCNK NAA25 NSMCE3 SNRPE POLR1A YY1 MRPL53 PRMT5 BRIX1 RPL4 GON4L UBA52 CDC5L RPL26 THOC5 SDHA DDX46 ANKRD20A4P PSMD12 RPL3 CCNA2
HDAC3 NOM1 POLR1C PSMA5 NDC80 RPF2 HUWE1 NAPB RUVBL1 STAG2 U2SURP TMCO6 DCTN2 RPIA NVL EIF3E SRRM1 PCBP1 SCGN TUBG1 MRPL57 DBR1 TUBGCP6 MPHOSPH10 DOLK
RPL13A TMED10 POP1 WDR1 TRAIP OTUD5 MTOR NOP53 MRPL38 NOL10 RPL11 MRPS14 EIF2S3 DHX37 WDR55 QARS1 PSMB6 RPS27 WDR5 TBC1D3H NOP14 PDRG1 TOMM70 UROD GTSE1
TSEN34 CCAR1 NOA1 TTC27 RPP21 ECD DARS2 BRAT1 NOC4L NIP7 TPX2 TSC2 TANGO6 NUDT21 TMED2 IDH3A SEC61A1 MED12 MARK2 ATP6V0D1 RPL35 PCBP2 SUPT4H1 PARG ATP6V1C1
CSTF3 CSE1L SRP72 DHFR POLA1 POTEB2 PAICS ACO2 WASHC1 IPO11 WDR12 MFN2 RNASEH2A DDX23 TRNT1 EXOSC7 CUL3 CHAF1B AAMP PES1 KPNB1 PGD ATP6V1E1 RNPC3 ALG1
RBBP6 TAF1C CIAO3 ARL2 TRMT6 DPH3 ZBED10P GINS2 PRORP PRPF4 SF3B1 GPKOW RCL1 URB2 DDX18 CTPS1 AHCY MRPL27 PSMB7 MAD1L1 INCENP NXF1 ACTL6A TYMS SEC22B
WDR75 ACTR1A PPP1R12A WDR3 CRNKL1 RPE GPN2 RPS19 SF3A3 TADA2B EIF6 SSU72 MOCS3 RPL23 RFT1 WDR25 NAT10 NOL9 COPS4 ZPR1 WARS1 SLC39A7 RFC5 RAD51 POP5
NDOR1 DDX1 GARS1 ISG20L2 PPP1CB TXNL4B H2BC15 PPIL1 CPSF6 LARS2 NGDN NUDCD3 COPS2 MRPS16 RNGTT SMU1 MRPS34 NOP16 MAD2L2 MRPL15 POLA2 TONSL COG3 TRRAP RPS5
SSBP1 CDK9 GGPS1 GEMIN8 EXOSC6 POLR1H CCT4 ABCB7 IARS2 RPL13 RPS8 EEF2 GTF3A COPS3 MTG1 PPP2CA HNRNPC PREB SNRNP200 ZMAT2 BUD31 FEN1 USP9X EARS2 UBR5
CDK11B ABCE1 RBM25 SRBD1 GMPS ALDOA TUFM WARS2 SMC4 EIF3B MRTO4 RUVBL2 ADAT2 CIAO1 FDXR POLR3C SS18L2 PSMG3 MRPS6 KARS1 ZFX DHPS CACTIN FANCG DDI2
ENY2 FNTA HAAO LAS1L NPIPB5 CALM2 RPS26 SGF29 COX4I1 RRP9 DHX33 EFL1 POT1 POLR1B RPL35A GEMIN2 RPSA STAMBP PHB1 TOMM40 PRPF38B XRCC6 OPA1 RAD1 MTHFD1
PSMD2 NCAPH ATIC POLR3A GAPDH SNRPD1 CDK7 LTO1 RACK1 SAMM50 RAD17 VARS1 HAUS5 TBCD FARSA MARS2 EIF5 MCM2 WDHD1 LONP1 DTYMK PGAM1 UBE2M NARS1 SPC24
RPL19 HEATR1 MARS1 WDR74 RPS11 CENPA LETM1 QRSL1 CSTF1 RPL38 POLG2 MVD NRF1 EFTUD2 PGS1 DNAJC11 DDX51 WDR77 BCCIP AFG2A ORC5 DDX39B RTCB DNAAF10 PAK1IP1
MRPL12 RABGGTB HEMK2 TFIP11 HARS1 DAP3 PMPCB NUCLEOLIN ADSS2 PRPF19 ATP6V0C EEF1A1 RAN RARS2 ZBTB17 CNOT3 CUL1 TUBB4B CTNNBL1 RPL37A YARS2 YARS1 NUBP1 PRIM2 TFB1M
TRIAP1 RPP40 RPL8 DHX9 ARIH1 HSPE1 DPH1 RPP30 WDR82 PNPT1 OIP5 SOD1 AARS2 PSMB3 RPL9 CSNK2B WDR73 HSCB NFS1 PTPMT1 FKBPL CDIPT TOP2A TIMELESS COPS6
PHB2 NCAPD3 NOL6 TARS2 KTI12 PPAT PGK1 UMPS HSPD1 IMPDH2 OSGEP GMPPB CINP SMC3 AURKB HGS TOP1 EXOSC4 DARS1
